GSE229973 4 V 6 CISPLATIN HUMAN
Homo sapiens, Enrichr library RummaGEO DrugPerturbations 2025

Study: GSE229973
Set type: genes differentially expressed after treatment with a drug or compound
Resource: https://rummageo.com/

Up-regulated or higher (632):
ABCF1, ABCF2, ABHD12, ABL2, ABR, ABT1, ACAD8, ACOT9, ADAMTS6, ADAT1, ADI1, ADPGK, ADRM1, AEN, AFG3L2, AHSA1, AKTIP, ALDH18A1, ALG1, ALYREF, ANAPC13, ANAPC5, ANKRD54, ANTXR1, ANXA3,
ANXA8L1, AP1S1, APOLD1, AQR, ARCN1, ARF4, ARF5, ARFIP2, ARL14EP, ARMC6, ASAP1, ASB6, ASCC2, ATAD3A, ATAD3B, ATOX1, ATP5PB, ATP6V0A2, ATP6V0B, ATP6V0D1, ATP6V0E1, AUP1, AURKA, AVEN, AXL,
B4GALT7, BABAM1, BACE1, BBS4, BCAR1, BCL2L1, BCL7B, BMAL2, BMS1, BOP1, BPNT1, BRIP1, BTBD1, BTN2A1, C1orf122, C1orf52, C1QBP, CALB2, CASP2, CAV2, CBFB, CCDC137, CCNB1, CCND3, CCNH,
CCT4, CCT6A, CCZ1B, CD2BP2, CDC123, CDC25A, CDC37, CDC6, CDK1, CDK2, CDK5RAP1, CDKN2A, CDKN2B, CENPK, CENPO, CENPX, CEP41, CFAP68, CFL2, CHCHD3, CHD1L, CHMP1A, CHMP4B, CHORDC1, CIAO1,
CIAO2B, CIAPIN1, CIP2A, CLIC1, CLPP, CLSPN, CLTB, CMAS, CNPY2, COG4, COMT, COTL1, CRCP, CREBL2, CRLS1, CSAG2, CSTF2, CTDNEP1, CTNNAL1, CTNS, CTPS1, CTSV, CUL2, CUL4B, CYBA,
CYFIP1, DARS2, DBNDD2, DBNL, DCAF13, DCUN1D5, DDX18, DDX27, DDX39A, DDX41, DDX47, DDX49, DDX55, DDX56, DENND5B, DGCR6L, DGKZ, DHFR, DHODH, DHRS7B, DHX16, DIAPH2, DIAPH3, DIS3L, DKK1,
DMAC1, DNA2, DNAJA1, DNAJA3, DNAJB11, DNAJC7, DNAJC9, DNTTIP2, DOLPP1, DPH2, DPY19L1, DUS1L, DUSP14, DYNC1LI1, E2F1, E2F2, E2F4, EBNA1BP2, ECT2, EEF1D, EEF2KMT, EFHC1, EIF2AK1, EIF2B1, EIF2B2,
EIF3C, EIF3F, EIF3I, EIF3J, EIF3M, EIF4G2, EIF5, EIF5AL1, EIF6, ELAC2, EMC10, EMC6, EMD, ENC1, ENHO, EPB41L2, EPHA10, EPS8L2, ERBIN, ERCC6L2, ERMP1, ETF1, ETS1, EXOSC2, EXOSC8,
EZR, F2R, F2RL1, FAF1, FAF2, FAM171A1, FAM219A, FAM222A, FANCI, FBH1, FEN1, FERRY3, FKBP10, FKBP15, FKBP4, FMNL3, FOSL1, FOXM1, FOXR2, FRMD5, FTSJ3, GADD45GIP1, GALNT10, GALNT14, GAPDH,
GART, GAS2L1, GAS6, GFUS, GLIPR1, GMNN, GNL1, GOLGA8O, GON7, GORASP1, GOSR2, GPN1, GPS2, GSTK1, GTPBP4, H2AZ1, H2AZ2, H4C15, HAUS7, HEATR3, HEXA, HIGD2A, HM13, HNRNPAB, HNRNPF,
HNRNPM, HOXA7, HRAS, HSCB, HSPH1, HYCC1, HYOU1, ICAM1, IDH3A, IDH3B, IL11, IL6ST, IL7R, ING3, IPO8, IRAK1, ITGB5, ITPA, JAZF1, KANSL1, KAT2B, KCNN4, KCTD3, KDELR2, KEAP1,
KHDRBS3, KIAA1217, KIFC3, KPNA3, LASP1, LDHA, LETM1, LMNB2, LRRC59, LRRC7, LY6K, LYSET, M6PR, MAMLD1, MAPKAPK3, MAPRE1, MBD1, MCM3, MCM4, MCM7, MCRIP1, MCRS1, MDK, MED22, MED27,
MED6, MELTF, MEPCE, MESD, METTL6, MFN1, MKKS, MKRN3, MMP14, MOCS3, MOGAT1, MORC4, MRE11, MRM2, MRPL12, MRPL20, MRPL30, MRPL34, MRPL41, MRPL43, MRPL51, MRPS16, MRPS18B, MRPS22, MRPS27,
MRPS7, MRS2, MSRB3, MTFP1, MTG2, MXRA7, NAA10, NAGK, NAPRT, NARS1, NCAPD3, NCAPH2, NCBP1, NCEH1, NCOA4, NDST1, NDUFAB1, NECAP1, NEDD4L, NEK6, NETO2, NFE2L3, NFS1, NFU1, NGDN,
NHP2, NIP7, NIPA1, NME1, NME7, NOC2L, NOL10, NOL11, NOP14, NOP56, NPLOC4, NRP1, NSFL1C, NT5C, NUDCD1, NUP107, ORC6, OTUD6B, OXNAD1, P3H2, P4HB, PACC1, PAK1IP1, PARD6A, PAXX,
PCNA, PDCD11, PDE12, PDSS1, PEA15, PFKP, PGAM5, PGAP6, PHF19, PHLDA2, PI4K2B, PIGW, PKP2, PLIN4, PLK2, PLS3, PMM2, PNO1, POFUT1, POGLUT3, POLDIP2, POLR2H, POLR3C, POP5, PPIB,
PPIF, PPM1G, PPP1R11, PPP2R5A, PPP3CA, PPP4R1, PRICKLE1, PRIM1, PRKAR2A, PRMT5, PROCR, PRPF19, PSMB5, PSMC3, PSMC4, PSMC5, PSMD12, PSMD13, PSPC1, PSPH, PTK6, PTPRG, PTTG1IP, PUF60, PWP2,
PXDN, PYDC1, PYGB, RAB35, RAB8A, RABGEF1, RAD18, RAD51AP1, RANBP6, RANGRF, RARS1, RASGEF1A, RASSF1, RBM12, RBM17, RCC1L, RCN1, REEP5, RER1, RFC2, RFC3, RFC5, RFWD3, RHOC, RIC1,
RIPK1, RNASEH1, RNASEH2B, RNF121, RNF216, RPF2, RPL26L1, RPL9, RPP21, RPRD1B, RPS19BP1, RRM2, RRP12, RRP9, RRS1, RTF2, RUFY2, RUSC1, SAMHD1, SBDS, SCAF1, SCO1, SCRN1, SDF2L1, SEC14L3,
SEC23B, SEH1L, SENP3, SEPHS1, SEPTIN7, SETD3, SF3A3, SFPQ, SFXN1, SFXN3, SHMT1, SIGMAR1, SIK3, SLBP, SLC10A3, SLC19A1, SLC25A15, SLC25A16, SLC25A20, SLC25A25, SLC25A46, SLC30A9, SLC35H1, SLC38A12, SLC52A2,
SLC7A6, SMAD2, SMYD2, SNRPB, SNRPC, SNU13, SNX19, SNX8, SOCS2, SPHK1, SPOUT1, SRPRA, SRRT, SRSF2, SRSF9, ST14, STAMBP, STAMBPL1, STARD13, STX3, SULF2, SURF2, SURF4, SURF6, SUV39H2,
TACC3, TASOR2, TATDN2, TATDN3, TCF19, TEAD4, TEX261, TGFA, TGFBR2, TGM2, THEM6, THOC3, THUMPD3, TIMCC, TIPIN, TJP1, TLE5, TLNRD1, TMCC3, TMCO1, TMED9, TMEM109, TMEM129, TMEM223, TMEM255A,
TMEM33, TMEM62, TMX4, TNFAIP1, TOMM22, TOMM34, TOMM40, TOP3A, TOPBP1, TOR3A, TOX4, TPD52L2, TPM4, TPX2, TRAM2, TRAPPC4, TRIM26, TRIM27, TRIM41, TRIM6-TRIM34, TRIR, TRMT61A, TRPM2, TRPV6, TSPAN17,
TSR1, TTC4, TWIST1, TWNK, TXNL1, TXNL4A, TXNL4B, U2AF2, UAP1, UBA2, UBE2C, UBE2G2, UBE2J2, UBE2N, UBE2V1, UBL4A, UBL7, UBR7, UFD1, UIMC1, UQCC1, URM1, USP12, USP15, USP36,
USP5, UTP14A, VAPB, VEPH1, VKORC1L1, VOPP1, VPS26B, VPS36, WBP1L, WBP4, WDR1, WDR77, WRAP53, WWC1, XRCC5, YKT6, YWHAB, YWHAH, ZFAND2A, ZNF124, ZNF138, ZNF257, ZNF35, ZNF354A, ZNF365,
ZNF367, ZNF394, ZNF511, ZNF544, ZNF699, ZPR1, ZW10

Down-regulated or lower (558):
HSD17B4, FOXA1, TWIST2, LPCAT1, CD164L2, ACACA, APOL3, ASS1, NSMCE2, RTL8B, PPP1R12A, TP63, MAP4K5, PARP14, KLF7, KITLG, HOXA13, STING1, SMCHD1, FOXQ1, SEMA4B, ABCC2, BCL11A, FNTA, NOTCH2,
SYNE2, PLEKHG1, SYTL2, THRA, TCHHL1, SAMD12, WNT5A, PBX1, ADAMTS15, SPCS3, KCNC3, BACE2, TMPRSS2, IGF2R, TESMIN, FMNL2, DNMT3B, IKZF2, BBS2, KLK10, HS3ST3A1, PODXL, SLC40A1, WASF2, TMEM52B,
TRPM4, CFAP97, SCML2, TLE4, MANBA, PUM2, PDE9A, DAPL1, TRIM33, HPGD, BEX2, ZYG11A, PHF3, LPAR3, PRRC2C, C2CD2, MPZL1, DIP2B, EML2, GSTT2B, BASP1, SOS1, NFIA, HADH, THBD,
NIPAL4, BCL11B, TSKU, TNKS, MCCC2, VPS13D, SLC48A1, MAOA, RETREG3, ITGAV, TRIM10, GRAMD4, RBP1, GLYAT, MIS18BP1, CYP1B1, CTDSP2, TIA1, TPD52L1, SETD5, PLAAT1, IGF2BP3, SLC9A7, GPX2, IFT74,
SLC39A10, OSBPL1A, LTBP3, MORC2, IGSF3, PYGL, LRAT, KANK2, PTPRK, DAG1, IFNGR1, MMP28, VEGFA, DSPP, DHX40, RIMS4, CEP170, ARID4A, KTN1, SLC16A5, PADI3, TAB3, WDR26, TGIF1, RNF141,
PLCG2, PPARA, SH3RF3, ABTB3, LRRC32, CALD1, SLC25A4, FLYWCH1, NBEAL1, ELP2, CDC42BPA, ACAD11, ZNF692, C1S, TMEM123, ETS2, HMGCLL1, HIF1A, NIN, GRHL1, RGL2, NKX2-1, IRX2, CRYBG1, TCHH,
CDYL, SNX27, FZD7, LOC102724023, GBE1, PCNX1, PER3, DNMT3A, SERPINB1, GPNMB, MUC3B, UBE2H, KSR1, SCARB2, CASK, CRELD1, DOP1B, EFNB1, BMERB1, WNK1, STARD4, ZFP64, TNFRSF21, TLL1, CAB39,
CCDC33, RRAS, SERPINF1, PPFIA1, EPB41L1, GK5, TEP1, ADGRF1, HNRNPLL, TPBG, TCEA1, PAIP1, ZNF704, INHBB, EPHB2, POU2AF3, NKX2-8, PON3, HDAC6, GMPR, LRIG3, ATG9A, EDNRA, FOXF2, SHROOM3,
EHF, NKAIN4, TLE1, IL17RD, RPP25, SMTNL2, EXOC3, MSLN, ALDH2, NBR1, CCDC88C, MAST4, RAPH1, TDRD5, ID4, KLK9, GIGYF2, DPPA2, KRT74, GNAI1, SESN3, ADD3, NRIP1, CCNI, USP53,
RNF38, DAND5, MUC15, MAP4, SETDB1, FTH1, KLHL5, FBXL16, COL4A5, OSBPL9, STAT1, HP1BP3, ZNF397, TDRKH, AGFG1, CFAP300, RCOR3, NABP1, XXYLT1, BIRC2, ST6GALNAC2, YES1, GOLPH3L, OTUD4, KIF14,
KDELR1, SIX4, METAP1, SRRM1, CD47, MED30, GPR27, MED23, DOCK1, TAPBPL, NFKBIA, RHOBTB3, SYT17, RHOBTB1, MAG, MYC, NEBL, DCBLD1, RAB4A, USF2, SOX4, TTC9, PTPN13, DDHD1, EYA2,
KDM3A, SUZ12, SLC39A6, FGF19, WNT9A, RNF187, LYN, TOB2, ZNF396, IL1A, EML4, PCSK1N, SH3GL2, CCDC80, TSC1, PHF21A, DLX5, ADAM10, ACADS, DHRS3, LOC102724560, LRP1B, UBAC2, FOSL2, EGF,
MAGEA9B, S1PR4, CTSZ, LPIN2, ADAM23, SMARCAL1, MPP3, GABRE, ZDBF2, ID1, LMO2, NAA30, MIB1, RAP1GDS1, ZMYM3, ACSL1, FGF21, TMEM9, CLIC4, ARFGEF3, TMEM87B, ADAM19, SLC4A7, TMTC4, CAPN9,
FZD10, PGAP1, HDAC5, ABCB11, F11R, ADAM9, RPRD2, CACNA2D1, LPGAT1, PPP1R12B, PCK2, GTPBP2, CLMN, UBR4, SERINC5, IRF6, RTL6, CDK20, SCPEP1, PCDHB16, ARHGAP29, SELENOM, RYK, NUFIP2, CA12,
SLC16A2, CCNG2, ARF6, CORO2A, RAPGEFL1, PIGU, ANK3, HEYL, SMIM10L2B, PRSS41, RCC2, BLTP1, SLC16A9, AHCYL1, KRT23, ZFP36L1, ARHGAP35, ANKZF1, NR2E1, RAB3D, SLC29A3, UBXN7, TRIB1, ITGA6, NIPBL,
TENM3, TSPAN2, BTG1, EP300, EZH1, SRGAP2, S100A14, KRT7, ELMO3, THOC1, NEURL1B, LTA4H, DDX17, ROCK2, CLASP1, PRKAA2, CTNND1, EN1, RAB3GAP1, SOX13, TRERF1, DST, PCMTD1, ATP2B4, CCDC146,
KDM5B, IRF1, PSCA, CALHM2, CCND1, TC2N, NCKAP1, CPE, SFTPA2, CPT1A, XRN1, KLF5, DKKL1, DNAH11, ZFC3H1, C5orf63, GATM, CYP4F3, FADD, CYP2S1, RAMP1, ZNF239, USP48, ADSS1, EXT1,
ERVMER34-1, PERP, TBC1D17, EVA1B, GALNT1, MSMO1, GATAD2B, KLK1, PLEKHG4, UBQLN2, CFI, SLC25A6, BRWD3, GNPAT, FAT1, MAFB, ALDH1A2, WSB1, PIM2, CHST2, VAX1, ENTREP3, FARP2, LRRC61, MYLIP,
MYH14, TBX20, P2RY1, MOCOS, DCAF10, USP9X, GSE1, SNN, HADHA, SLCO2A1, TMOD1, ASAP3, ZBTB5, METTL25B, WDFY1, STEAP4, PHGDH, MVD, RALGPS2, ZBTB10, KRT222, CDK5R2, COXFA4L3, MLXIPL, CASP3,
ECH1, FERMT2, SDR16C5, MCC, RPRD1A, ARHGAP5, LIFR, PACSIN1, RBL2, GM2A, COL27A1, PIM3, CCDC88A, PPP2R2C, CCN3, GPRASP2, SYTL1, SLC47A1, SUSD3, SOCS4, MBOAT1, CD46, ERAP2, MPIG6B, SLC22A3,
MEGF6, CKAP4, FAM135A, YAP1, ZNF24, CYBRD1, GPRC5B, FUOM, PCCA, FYB1, USP14, CMBL, MARCHF6, ICE1, ALDH1A3, STYX, HDAC4, UBB, FNBP1L, MFSD2A, UBL4A, EIF4G3, NCOA3, MXI1, LANCL1,
ADGRL2, ITGA2, MID1IP1, BCKDHA, PNRC1, IKBKB, GAGE12F, CES1, SLC44A1, RYBP, SERPINE2, AKR1C8, TANK, LAMC1, RPS6KA3, RNPC3, JKAMP, TCERG1, STBD1, DDAH2, HGSNAT, TELO2, UBE2L6, ELF3, LIN7A,
CAMK2D, FRK, PRKDC, AARS1, BTN3A3, MAML2, ZSCAN30, ENAH
